CPC005 HT29 24H-tamoxifen, 4-hydroxy-, (z)--10.0
Homo sapiens, Enrichr library LINCS L1000 Chem Pert

Set type: genes differentially expressed after treatment with a drug or compound
Resource: https://clue.io/

Up-regulated or higher (59):
- ABHD2 (abhydrolase domain containing 2, acylglycerol lipase)
- ACSF2 (acyl-CoA synthetase family member 2)
- ADAMTS2 (ADAM metallopeptidase with thrombospondin type 1 motif 2)
- ADD3 (adducin 3)
- ADH5 (alcohol dehydrogenase 5 (class III), chi polypeptide)
- ADM (adrenomedullin)
- AKR1C2 (aldo-keto reductase family 1 member C2)
- ARHGAP33 (Rho GTPase activating protein 33)
- ATAD2 (ATPase family AAA domain containing 2)
- ATXN7L1 (ataxin 7 like 1)
- BTN3A2 (butyrophilin subfamily 3 member A2)
- BUB1 (BUB1 mitotic checkpoint serine/threonine kinase)
- C5 (complement C5)
- C6orf15 (chromosome 6 open reading frame 15)
- CA12 (carbonic anhydrase 12)
- CALM1 (calmodulin 1)
- CALR (calreticulin)
- CASP10 (caspase 10)
- CBLL1 (Cbl proto-oncogene like 1)
- CD63 (CD63 molecule)
- CEP72 (centrosomal protein 72)
- CEP76 (centrosomal protein 76)
- CHD4 (chromodomain helicase DNA binding protein 4)
- CLEC4A (C-type lectin domain family 4 member A)
- CLEC7A (C-type lectin domain containing 7A)
- CLPX (caseinolytic mitochondrial matrix peptidase chaperone subunit X)
- COL4A3 (collagen type IV alpha 3 chain)
- CRHR2 (corticotropin releasing hormone receptor 2)
- CSPG4 (chondroitin sulfate proteoglycan 4)
- DHRS2 (dehydrogenase/reductase 2)
- DNMT3L (DNA methyltransferase 3 like)
- DSG2 (desmoglein 2)
- EDA (ectodysplasin A)
- EFNB1 (ephrin B1)
- EIF5A (eukaryotic translation initiation factor 5A)
- ERBB3 (erb-b2 receptor tyrosine kinase 3)
- ETF1 (eukaryotic translation termination factor 1)
- ETV6 (ETS variant transcription factor 6)
- FBXW10B (F-box and WD repeat domain containing 10B)
- GATM (glycine amidinotransferase)
- GDI2 (GDP dissociation inhibitor 2)
- GHR (growth hormone receptor)
- GLO1 (glyoxalase I)
- HBS1L (HBS1 like translational GTPase)
- HRH3 (histamine receptor H3)
- IDE (insulin degrading enzyme)
- ILK (integrin linked kinase)
- INTS3 (integrator complex subunit 3)
- JUN (Jun proto-oncogene, AP-1 transcription factor subunit)
- MNAT1 (MNAT1 component of CDK activating kinase)
- NOLC1 (nucleolar and coiled-body phosphoprotein 1)
- NOTCH1 (notch receptor 1)
- PLS1 (plastin 1)
- PROS1 (protein S)
- RANBP9 (RAN binding protein 9)
- RETREG2 (reticulophagy regulator family member 2)
- RRN3 (RNA polymerase I transcription factor RRN3)
- TMEM106C (transmembrane protein 106C)
- TRIM13 (tripartite motif containing 13)

Down-regulated or lower (28):
- IL16 (interleukin 16)
- ZRSR2 (zinc finger CCCH-type, RNA binding motif and serine/arginine rich 2)
- LOC1720
- DKK3 (dickkopf Wnt signaling pathway inhibitor 3)
- PRPF18 (pre-mRNA processing factor 18)
- FAM120A (family with sequence similarity 120 member A)
- AURKA (aurora kinase A)
- EIF4EBP1 (eukaryotic translation initiation factor 4E binding protein 1)
- ZNF83 (zinc finger protein 83)
- RB1 (RB transcriptional corepressor 1)
- CNPY3 (canopy FGF signaling regulator 3)
- NR0B1 (nuclear receptor subfamily 0 group B member 1)
- B4GALT7 (beta-1,4-galactosyltransferase 7)
- AQP9 (aquaporin 9)
- DYRK1A (dual specificity tyrosine phosphorylation regulated kinase 1A)
- KCNK7 (potassium two pore domain channel subfamily K member 7)
- INO80B (INO80 complex subunit B)
- HHLA1 (HHLA1 neighbor of OC90)
- HSPA13 (heat shock protein family A (Hsp70) member 13)
- NR0B2 (nuclear receptor subfamily 0 group B member 2)
- APOF (apolipoprotein F)
- LHFPL6 (LHFPL tetraspan subfamily member 6)
- GABRR2 (gamma-aminobutyric acid type A receptor subunit rho2)
- CFLAR (CASP8 and FADD like apoptosis regulator)
- LOC100505650
- JMJD6 (jumonji domain containing 6, arginine demethylase and lysine hydroxylase)
- ZNF821 (zinc finger protein 821)
- BGN (biglycan)
